LJP005 MCF10A 24H-NVP-BEZ235-10
Homo sapiens, Enrichr library LINCS L1000 Chem Pert

Set type: genes differentially expressed after treatment with a drug or compound
Resource: https://clue.io/

Up-regulated or higher (106):
- CRIP1 (cysteine rich protein 1)
- ZNF91 (zinc finger protein 91)
- SERPINE1 (serpin family E member 1)
- RASA1 (RAS p21 protein activator 1)
- LTBP3 (latent transforming growth factor beta binding protein 3)
- CAV2 (caveolin 2)
- COL10A1 (collagen type X alpha 1 chain)
- THBD (thrombomodulin)
- CD59 (CD59 molecule (CD59 blood group))
- TSC22D3 (TSC22 domain family member 3)
- BNIP3L (BCL2 interacting protein 3 like)
- LAMB3 (laminin subunit beta 3)
- KDM5B (lysine demethylase 5B)
- ADGRG6 (adhesion G protein-coupled receptor G6)
- S100P (S100 calcium binding protein P)
- ITGA3 (integrin subunit alpha 3)
- ADIRF (adipogenesis regulatory factor)
- ERBB2 (erb-b2 receptor tyrosine kinase 2)
- PDGFC (platelet derived growth factor C)
- RGS10 (regulator of G protein signaling 10)
- FOSB (FosB proto-oncogene, AP-1 transcription factor subunit)
- SERPINA3 (serpin family A member 3)
- AHNAK (AHNAK nucleoprotein)
- MME (membrane metalloendopeptidase)
- CCNG2 (cyclin G2)
- BTG1 (BTG anti-proliferation factor 1)
- LAMA3 (laminin subunit alpha 3)
- FZD7 (frizzled class receptor 7)
- WDR45 (WD repeat domain 45)
- YPEL5 (yippee like 5)
- CREBL2 (cAMP responsive element binding protein like 2)
- ZNF586 (zinc finger protein 586)
- TGM2 (transglutaminase 2)
- KLF6 (KLF transcription factor 6)
- KYNU (kynureninase)
- MAGEA6 (MAGE family member A6)
- LAMC2 (laminin subunit gamma 2)
- EFEMP2 (EGF-like fibulin extracellular matrix protein 2)
- GM2A (ganglioside GM2 activator)
- EFNA1 (ephrin A1)
- MAGEA3 (MAGE family member A3)
- HBP1 (HMG-box transcription factor 1)
- PLPP2 (phospholipid phosphatase 2)
- FNBP1 (formin binding protein 1)
- CNPY3 (canopy FGF signaling regulator 3)
- MET (MET proto-oncogene, receptor tyrosine kinase)
- CST1 (cystatin SN)
- FAM114A1 (family with sequence similarity 114 member A1)
- GRN (granulin precursor)
- COL6A1 (collagen type VI alpha 1 chain)
- VAMP8 (vesicle associated membrane protein 8)
- IDS (iduronate 2-sulfatase)
- SULF1 (sulfatase 1)
- GATA2 (GATA binding protein 2)
- MAFF (MAF bZIP transcription factor F)
- LDLR (low density lipoprotein receptor)
- INPP4B (inositol polyphosphate-4-phosphatase type II B)
- ZSCAN18 (zinc finger and SCAN domain containing 18)
- SAT1 (spermidine/spermine N1-acetyltransferase 1)
- TFPI2 (tissue factor pathway inhibitor 2)
- TFPI (tissue factor pathway inhibitor)
- STXBP1 (syntaxin binding protein 1)
- PLCG2 (phospholipase C gamma 2)
- FOLR1 (folate receptor alpha)
- RGCC (regulator of cell cycle)
- ZMYND8 (zinc finger MYND-type containing 8)
- FABP4 (fatty acid binding protein 4)
- DKK3 (dickkopf Wnt signaling pathway inhibitor 3)
- RBKS (ribokinase)
- LAMP2 (lysosome associated membrane protein 2)
- SLCO2A1 (solute carrier organic anion transporter family member 2A1)
- SULT1A1 (sulfotransferase family 1A member 1)
- CFLAR (CASP8 and FADD like apoptosis regulator)
- KLHL21 (kelch like family member 21)
- GAA (alpha glucosidase)
- KCNN4 (potassium calcium-activated channel subfamily N member 4)
- KDM3A (lysine demethylase 3A)
- PTK2B (protein tyrosine kinase 2 beta)
- NT5E (5'-nucleotidase ecto)
- LXN (latexin)
- LGALS3 (galectin 3)
- IGBP1 (immunoglobulin binding protein 1)
- SQSTM1 (sequestosome 1)
- TPP1 (tripeptidyl peptidase 1)
- GSN (gelsolin)
- H1-0 (H1.0 linker histone)
- ADGRE5 (adhesion G protein-coupled receptor E5)
- SORBS3 (sorbin and SH3 domain containing 3)
- AHNAK2 (AHNAK nucleoprotein 2)
- ENTPD1 (ectonucleoside triphosphate diphosphohydrolase 1)
- CDKN1C (cyclin dependent kinase inhibitor 1C)
- DARS1 (aspartyl-tRNA synthetase 1)
- ITGAV (integrin subunit alpha V)
- CIRBP (cold inducible RNA binding protein)
- RPS4Y1 (ribosomal protein S4 Y-linked 1)
- MAP1B (microtubule associated protein 1B)
- IFITM1 (interferon induced transmembrane protein 1)
- FN1 (fibronectin 1)
- AMIGO2 (adhesion molecule with Ig like domain 2)
- GAS6 (growth arrest specific 6)
- SCNN1A (sodium channel epithelial 1 subunit alpha)
- TCIM (transcriptional and immune response regulator)
- ID3 (inhibitor of DNA binding 3)
- MGLL (monoglyceride lipase)
- MINDY1 (MINDY lysine 48 deubiquitinase 1)
- FAXDC2 (fatty acid hydroxylase domain containing 2)

Down-regulated or lower (130):
- TMPO (thymopoietin)
- CSRP2 (cysteine and glycine rich protein 2)
- POLE2 (DNA polymerase epsilon 2, accessory subunit)
- SPDL1 (spindle apparatus coiled-coil protein 1)
- RFC5 (replication factor C subunit 5)
- CDC25A (cell division cycle 25A)
- TBC1D4 (TBC1 domain family member 4)
- LMNB1 (lamin B1)
- CDC7 (cell division cycle 7)
- RFC4 (replication factor C subunit 4)
- NEFL (neurofilament light chain)
- NAV3 (neuron navigator 3)
- ETV5 (ETS variant transcription factor 5)
- ALDH1A1 (aldehyde dehydrogenase 1 family member A1)
- MCM5 (minichromosome maintenance complex component 5)
- CSTA (cystatin A)
- SCGB2A1 (secretoglobin family 2A member 1)
- DDIT4 (DNA damage inducible transcript 4)
- MCM6 (minichromosome maintenance complex component 6)
- HMGB1 (high mobility group box 1)
- RANBP1 (RAN binding protein 1)
- LBR (lamin B receptor)
- MAK16 (MAK16 homolog)
- SUPT16H (SPT16 homolog, facilitates chromatin remodeling subunit)
- PCLAF (PCNA clamp associated factor)
- ABCE1 (ATP binding cassette subfamily E member 1)
- MCAM (melanoma cell adhesion molecule)
- CPB1 (carboxypeptidase B1)
- NOP16 (NOP16 nucleolar protein)
- PCDH9 (protocadherin 9)
- CCT2 (chaperonin containing TCP1 subunit 2)
- SNAP25 (synaptosome associated protein 25)
- S100A8 (S100 calcium binding protein A8)
- VRK1 (VRK serine/threonine kinase 1)
- NAA15 (N-alpha-acetyltransferase 15, NatA auxiliary subunit)
- GALNT14 (polypeptide N-acetylgalactosaminyltransferase 14)
- TUBG1 (tubulin gamma 1)
- NME1 (NME/NM23 nucleoside diphosphate kinase 1)
- DSCC1 (DNA replication and sister chromatid cohesion 1)
- FABP5 (fatty acid binding protein 5)
- PAK1IP1 (PAK1 interacting protein 1)
- MCM7 (minichromosome maintenance complex component 7)
- MCM2 (minichromosome maintenance complex component 2)
- GINS2 (GINS complex subunit 2)
- PCNA (proliferating cell nuclear antigen)
- KRT14 (keratin 14)
- KIF20A (kinesin family member 20A)
- CDH2 (cadherin 2)
- NOP56 (NOP56 ribonucleoprotein)
- TUBB (tubulin beta class I)
- KRT5 (keratin 5)
- MELK (maternal embryonic leucine zipper kinase)
- MCM10 (minichromosome maintenance 10 replication initiation factor)
- HLTF (helicase like transcription factor)
- TSPAN4 (tetraspanin 4)
- SUV39H1 (SUV39H1 histone lysine methyltransferase)
- CXCL14 (C-X-C motif chemokine ligand 14)
- SUPV3L1 (Suv3 like RNA helicase)
- MTHFD1 (methylenetetrahydrofolate dehydrogenase, cyclohydrolase and formyltetrahydrofolate synthetase 1)
- H2AX (H2A.X variant histone)
- POLR3K (RNA polymerase III subunit K)
- CSE1L (chromosome segregation 1 like)
- RFC3 (replication factor C subunit 3)
- PRC1 (protein regulator of cytokinesis 1)
- SERPINB2 (serpin family B member 2)
- USP1 (ubiquitin specific peptidase 1)
- MSH2 (mutS homolog 2)
- ICMT (isoprenylcysteine carboxyl methyltransferase)
- GINS1 (GINS complex subunit 1)
- POLR3G (RNA polymerase III subunit G)
- CDK1 (cyclin dependent kinase 1)
- SKP2 (S-phase kinase associated protein 2)
- AURKA (aurora kinase A)
- DBF4 (DBF4-CDC7 kinase regulatory subunit)
- MCM3 (minichromosome maintenance complex component 3)
- VDAC3 (voltage dependent anion channel 3)
- PHGDH (phosphoglycerate dehydrogenase)
- TACC3 (transforming acidic coiled-coil containing protein 3)
- TYMS (thymidylate synthetase)
- PARP2 (poly(ADP-ribose) polymerase 2)
- FANCG (FA complementation group G)
- BIRC5 (baculoviral IAP repeat containing 5)
- NUP107 (nucleoporin 107)
- AGPAT5 (1-acylglycerol-3-phosphate O-acyltransferase 5)
- MCM4 (minichromosome maintenance complex component 4)
- SRM (spermidine synthase)
- ASS1 (argininosuccinate synthase 1)
- SUB1 (SUB1 regulator of transcription)
- NPY (neuropeptide Y)
- CXCL8 (C-X-C motif chemokine ligand 8)
- TMEM97 (transmembrane protein 97)
- CD24 (CD24 molecule)
- PAICS (phosphoribosylaminoimidazole carboxylase and phosphoribosylaminoimidazolesuccinocarboxamide synthase)
- RRM2 (ribonucleotide reductase regulatory subunit M2)
- MYCBP (MYC binding protein)
- RRM1 (ribonucleotide reductase catalytic subunit M1)
- CDC6 (cell division cycle 6)
- SORD (sorbitol dehydrogenase)
- ALDH7A1 (aldehyde dehydrogenase 7 family member A1)
- FEN1 (flap structure-specific endonuclease 1)
- NCAPG2 (non-SMC condensin II complex subunit G2)
- TFAM (transcription factor A, mitochondrial)
- CCNA2 (cyclin A2)
- ALG8 (ALG8 alpha-1,3-glucosyltransferase)
- NASP (nuclear autoantigenic sperm protein)
- TIMELESS (timeless circadian regulator)
- TMEM176B (transmembrane protein 176B)
- SPRR1A (small proline rich protein 1A)
- IL1R2 (interleukin 1 receptor type 2)
- NUSAP1 (nucleolar and spindle associated protein 1)
- MYBL2 (MYB proto-oncogene like 2)
- ASF1B (anti-silencing function 1B histone chaperone)
- IGKC (immunoglobulin kappa constant)
- EZH2 (enhancer of zeste 2 polycomb repressive complex 2 subunit)
- HSPD1 (heat shock protein family D (Hsp60) member 1)
- MAD2L1 (mitotic arrest deficient 2 like 1)
- ILF2 (interleukin enhancer binding factor 2)
- DTL (denticleless E3 ubiquitin protein ligase adapter)
- SMC4 (structural maintenance of chromosomes 4)
- CHORDC1 (cysteine and histidine rich domain containing 1)
- UCHL1 (ubiquitin C-terminal hydrolase L1)
- IGL (immunoglobulin lambda locus)
- KPNA2 (karyopherin subunit alpha 2)
- LIG1 (DNA ligase 1)
- TRIP13 (thyroid hormone receptor interactor 13)
- GABRP (gamma-aminobutyric acid type A receptor subunit pi)
- PBK (PDZ binding kinase)
- UBE2S (ubiquitin conjugating enzyme E2 S)
- ZWINT (ZW10 interacting kinetochore protein)
- MRPS12 (mitochondrial ribosomal protein S12)
